# Testosterone-375 mg/kg in CMC-Rat-Liver-5d

Organism: Rattus norvegicus
Source: Enrichr library DrugMatrix
Set type: genes differentially expressed in rat or human cells and tissues after a compound
Resource: https://ntp.niehs.nih.gov/drugmatrix/

Up-regulated or higher (302):
Aadac, Aadat, Aasdhppt, Acaa1b, Acaa2, Acat1, Acly, Acsm2, Acss2, Adh1c, Afg3l2, Ahcy, Ak2, Akap4, Akr1c14, Akr1d1, Akr7a3, Alb, Aldh3a2, Aox1, Apoa1, Apoa2, Apoc1, Apoo, Arf4,
Arg1, As3mt, Tat, Atp5f1a, Atp5mc1, Atp5mc3, Atp5pb, Atp6v0b, Babam2, Banf1, Bcas2, Bet1, Bkgd, Bri3, Btf3, Bzw1, C13h1orf115, C18h18orf32, C1galt1c1, C1qbp, C4bpa, C4bpb, C9, Ca3, Calm2,
Cbr4, Ccl22, Ccs, Cd302, Cd36, Cd63, Cept1, Cfi, Chpt1, Cidea, Cisd1, Cks1b, Clta, Cltc, Clu, Col4a1, Commd5, Cox7a2l, Cp, Cpq, Cr1l, Creld2, Csad, Cstb, Cxcl1,
Cycs, Cyp2c22, Cyp2c6, Cyp3a18, Cyp3a23-3a1, Cyp51, Dapk1, Decr1, Dlat, Dnaja2, Dnajb9, Dpys, Dstn, Dus1l, Dusp2, Dynll1, Ebpl, Eci3, Eef1b2, Ehhadh, Eif2s1, Eif2s2, Eif4a1, Emc2, Emc3,
Enpp3, Epcam, Ephx1, Erlin1, Esd, Fads1, Fasn, Fcf1, Fgb, Fkbp11, Fmo3, Fmo5, G0s2, Gabarap, Gdi2, Gfm1, Glod5, Glul, Glyatl2, Gnpnat1, Grpel1, Gsta2, Gsta3, Gstt3, Hacl1,
Hadh, Hadhb, Havcr1, Hdip1, Hibadh, Hmga2, Hmgcs1, Hmgn1, Hmgn3, Hnrnpf, Hp, Hprt1, Hrg, Hsbp1, Hsd17b12, Hspa5, Hspe1, Idi1, Inhbe, Itih4, Ivns1abp, Kcna2, Kdelr2, Kgd4, Pnp,
Klkb1, Krcc1, LOC679725, Lurap1l, Lyplal1, Mal2, Manf, Mcee, Me1, Mgat2, Micos10, Mmp2, Mrfap1, Mrpl15, Mrpl30, Mrpl41, Mrpl53, Mrps12, Mrps23, Mrps30, Mrps31, Mrps33, Mrps35, Mrps5, Mrps7,
Msmo1, Mtarc1, Myadm, Myh9, Ndufa5, Ndufb11, Ndufb5, Ndufb8, Nipsnap3a, Nlgn2, Nme2, Nptxr, Nqo1, Nr1h4, Nsdhl, Nupr1, Orm1, P4hb, Pabir1, Pah, Pcca, Pdcd6, Pecr, Perp, Pfdn5,
Pfkfb1, Pgk1, Pgrmc1, Phb2, Phpt1, Pigr, Plpp2, Plpp5, Plrg1, Pmvk, Pon2, Popdc2, Ppcs, Psma1, Ptgr1, Pxmp2, Rab5if, Ran, Rbbp7, Rcl1, Rdh16, Reep6, Retsat, RGD1561181, RGD1565157,
Rheb, Rida, Rnf130, Rnpc3, Rpl10a, Rpl29, Rpl6, Rps10, Rps17, Rps20, Rps3a, Rps8, Rpsa, Rraga, RT1-Da, S100a16, Sc5d, Scn4a, Sdcbp, Sdhd, Sec11a, Sec11c, Sec23b, Selenof, Selenop,
Selenow, Serp1, Serpina10, Serpina3n, Serpind1, Slc25a10, Slc2a2, Slc37a4, Slc40a1, Smim14, Snrnp27, Snrpel1, Snw1, Snx2, Snx3, Snx5, Srm, Srsf5, Ssr2, Ssr3, Stap2, Stard7, Stat3, Sub1, Suclg1,
Sult2a1, Syvn1, Tacr1, Timm10, Timm23, Tm4sf4, Tmed2, Tmem176a, Tmem205, Tnfsf12, Tomm22, Tprg1l, Tpt1, Tram1, Trappc13, Txn1, UGT1A6, Uqcrh, Vdac2, Vdac3, Vmp1, Vps29, Wdr83os, Ywhah, Zc3h15-ps3,
Zfand6, Zfp260

Down-regulated or lower (298):
Abcb11, Abcc2, Abcc6, Abhd2, Acads, Acox1, Acox2, Acsl1, Acsl4, Acy1, Adora3, Adtrp, Akr1a1, Alad, Amacr, Ang, Ankrd13c, Ap2m1, Apcs, Apoa5, Apoe, Arap1, Asgr2, Atf3, Atosa,
Atp5mc2, Atp5po, Avpr1a, Azgp1, Baat, Bckdhb, Bmp1, Btg2, C1qa, C1qb, Ca5a, Canx, Carhsp1, Cavin3, Cbs, Ccl6, Cdc50a, Cdh17, Cdo1, Cebpa, Ces1c, Chka, Cideb, Cisd3, Clec4f,
Clk4, Clpx, Cmbl, Cmtr1, Cnppd1, Col18a1, Comt, Cope, Cops4, Cops9, Cox5a, Cpb2, Cpt1a, Crem, Csrp1, Ctdsp1, Cth, Ctsh, Cxcl12, Cyb5a, Cyp1a2, Cyp2a2, Cyp2c11, Cyp2e1, Cyp2f4,
Cyp4f6, Cyp7a1, Dab2ip, Dcxr, Ddc, Depp1, Dhrs3, Dhtkd1, Diaph1, Dmgdh, Dnase1l3, Dpagt1, Dpp4, Dpyd, Dusp11, Echdc2, Eef2, Egfr, Ei24, Eif4g2, Eif5, Emc10, Enpep, Ephx2, Ethe1,
F10, Fabp1, Fabp7, Fahd2a, Fbp1, Fbxo7, Fcgrt, Fcna, Fgfr2, Flna, Ftcd, Fth1, Furin, G6pc1, Gc, Gck, Gckr, Gclm, Gjb1, Gk, Gnb1, Gnmt, Grhpr, Grn, Gstm1,
H1f0, Haao, Hal, Hand1, Hao2, Helz2, Herpud1, HIST1H4B, Hsd17b6, HSD3B, Hsd3b7, Ibsp, Igfbp3, Insig2, Ip6k1, Irf7, Isca2, Itih3, Ivd, Jtb, Kat2b, Kctd6, Klf9, Kynu, Lamp2,
Lamtor2, Lcat, Lipc, Litaf, Lmbrd1, LOC100125365, LOC120101643, LOC302085, Lrp1, Lyve1, Macrod1, Maob, Map2k5, Marchf6, Masp2, Mat1a, Mbl1, Mgst1, Mocs1, Mogs, Mpc1, Mpnd, Mpp1, Mpst, Msrb1,
Mtarc2, Ndufb10, Ndufb7, Nfib, Nit2, Oas1k, Osgin1, Otc, P2ry2, Papss2, Pck1, Pdia5, Pdk4, Pemt, Pex5, Pgrmc2, Phlda3, Pitpnb, Pkdcc, Plbd2, Plg, Plpp3, Pnrc1, Pc, Pon1,
Prdx1, Prdx4, Proc, Prodh2, Prph, Psmb3, Psmc2, Psmd2, Psme1, Psme4, Pts, Pttg1ip, Pxmp4, R3hdm2, Rack1, Rarres2, Rbis, Rbp1, Rfc1, RGD1309362, RGD1565889, Rnf19a, Rpl10, Rpl39, Rps15,
Rps6, Sar1b, Scarb1, Scp2, Sdc2, Sdf4, Serpina11, Serpina3c, Serpina3m, Serping1, Sert1, Shmt2, Sigmar1, Slc10a1, Slc19a2, Slc22a1, Slc22a18, Slc22a7, Slc25a25, Slc25a30, Slc38a2, Slc39a4, Slc39a8, Slc46a1, Slc66a2,
Slc7a9, Slco2b1, Smad5, Smpd1, Sod1, Sparc, Spp2, Srd5a1, Srrm2, Stac3, Stard10, Stmp1, Stradb, Stt3b, Sult1a1, SULT1C1, Sult1e1, Tgoln2, Timm8a1, Tmbim6, Tmed7, Tmed9, Tmem14c, Tmem53, Tob2,
Tsc22d1, Tsku, Tst, Ttn, Tubb4b, Txndc15, Ugp2, Ugt2b15, Upb1, Uqcc2, Urah, Urod, Use1, Usp18, Vegfa, Vkorc1, Vtn, Wbp1l, Wfdc2, Xpo7, Xylb, Zfp36l1, Znrf1
